# beclometasone-3001

Organism: Homo sapiens
Source: Harmonizome dataset CMAP Signatures of Differentially Expressed Genes for Small Molecules
Set type: small molecule perturbation
Association: gene-small molecule associations by differential expression of gene following small molecule perturbation
Measurement: gene expression by microarray

Increased expression (97):
- AAK1 (AP2 associated kinase 1)
- ABHD6 (abhydrolase domain containing 6, acylglycerol lipase)
- ADGRG2 (adhesion G protein-coupled receptor G2)
- ADORA3 (adenosine A3 receptor)
- AKAP5 (A-kinase anchoring protein 5)
- ANO1 (anoctamin 1)
- AOC2 (amine oxidase copper containing 2)
- ARAP1 (ArfGAP with RhoGAP domain, ankyrin repeat and PH domain 1)
- AREG (amphiregulin)
- ARHGEF16 (Rho guanine nucleotide exchange factor 16)
- ASCL1 (achaete-scute family bHLH transcription factor 1)
- BDNF (brain derived neurotrophic factor)
- BEND5 (BEN domain containing 5)
- CA9 (carbonic anhydrase 9)
- CAMK2B (calcium/calmodulin dependent protein kinase II beta)
- CCL11 (C-C motif chemokine ligand 11)
- CD163 (CD163 molecule)
- CDC14B (cell division cycle 14B)
- COL14A1 (collagen type XIV alpha 1 chain)
- DCN (decorin)
- DNAH2 (dynein axonemal heavy chain 2)
- DPEP2 (dipeptidase 2)
- DST (dystonin)
- DUSP1 (dual specificity phosphatase 1)
- EGLN3 (egl-9 family hypoxia inducible factor 3)
- EN1 (engrailed homeobox 1)
- EPAS1 (endothelial PAS domain protein 1)
- EPB41L4B (erythrocyte membrane protein band 4.1 like 4B)
- ESR1 (estrogen receptor 1)
- FAM182B (family with sequence similarity 182 member B)
- FBXW10B (F-box and WD repeat domain containing 10B)
- FCMR (Fc mu receptor)
- FKBP5 (FKBP prolyl isomerase 5)
- FLVCR2 (FLVCR choline and putative heme transporter 2)
- GAL3ST4 (galactose-3-O-sulfotransferase 4)
- GLG1 (golgi glycoprotein 1)
- GNAT2 (G protein subunit alpha transducin 2)
- GRIN2C (glutamate ionotropic receptor NMDA type subunit 2C)
- HFE (homeostatic iron regulator)
- HOXB3 (homeobox B3)
- ICOSLG (inducible T cell costimulator ligand)
- IKZF1 (IKAROS family zinc finger 1)
- IL1R2 (interleukin 1 receptor type 2)
- ISG20 (interferon stimulated exonuclease gene 20)
- IVL (involucrin)
- KCNJ2 (potassium inwardly rectifying channel subfamily J member 2)
- KCNQ1 (potassium voltage-gated channel subfamily Q member 1)
- KIAA0513 (KIAA0513)
- KIR2DL1 (killer cell immunoglobulin like receptor, two Ig domains and long cytoplasmic tail 1)
- LAMP1 (lysosome associated membrane protein 1)
- MAOA (monoamine oxidase A)
- MBD2 (methyl-CpG binding domain protein 2)
- NBR2 (neighbor of BRCA1 lncRNA 2)
- NCOR2 (nuclear receptor corepressor 2)
- NDOR1 (NADPH dependent diflavin oxidoreductase 1)
- NOL10 (nucleolar protein 10)
- NPR1 (natriuretic peptide receptor 1)
- NR0B1 (nuclear receptor subfamily 0 group B member 1)
- NTRK3 (neurotrophic receptor tyrosine kinase 3)
- OLAH (oleoyl-ACP hydrolase)
- ONECUT2 (one cut homeobox 2)
- P3H4 (prolyl 3-hydroxylase family member 4 (inactive))
- PCSK1N (proprotein convertase subtilisin/kexin type 1 inhibitor)
- PDLIM3 (PDZ and LIM domain 3)
- PER1 (period circadian regulator 1)
- PIGR (polymeric immunoglobulin receptor)
- PLEKHB1 (pleckstrin homology domain containing B1)
- POU3F1 (POU class 3 homeobox 1)
- PRB4 (proline rich protein BstNI subfamily 4)
- PRKCH (protein kinase C eta)
- PTGDS (prostaglandin D2 synthase)
- PYCR3 (pyrroline-5-carboxylate reductase 3)
- PYY (peptide YY)
- RAB11B (RAB11B, member RAS oncogene family)
- RERE (arginine-glutamic acid dipeptide repeats)
- RHOH (ras homolog family member H)
- RIPOR2 (RHO family interacting cell polarization regulator 2)
- SEMA6D (semaphorin 6D)
- SIGLEC7 (sialic acid binding Ig like lectin 7)
- SLC12A3 (solute carrier family 12 member 3)
- SLC12A8 (solute carrier family 12 member 8)
- SNTB2 (syntrophin beta 2)
- SYT1 (synaptotagmin 1)
- TF (transferrin)
- THBS1 (thrombospondin 1)
- TLE2 (TLE family member 2, transcriptional corepressor)
- TMEM242 (transmembrane protein 242)
- TMOD1 (tropomodulin 1)
- TMT1A (thiol methyltransferase 1A)
- TPST1 (tyrosylprotein sulfotransferase 1)
- TSC22D3 (TSC22 domain family member 3)
- UTF1 (undifferentiated embryonic cell transcription factor 1)
- VAMP5 (vesicle associated membrane protein 5)
- WDR55 (WD repeat domain 55)
- WIZ (WIZ zinc finger)
- WNT2 (Wnt family member 2)
- ZBTB16 (zinc finger and BTB domain containing 16)

Decreased expression (98):
INPP5E ACVR2B IFT46 CACNB4 ZNF813 KDM7A ADA2 GPR85 ST3GAL5 FES FRMPD1 TOGARAM1 FOXRED2 LIME1 EIF2S3 MRAS PGM3 TIGD6 TUT1 SERPINB2 MAP3K8 SPATA7 SPINK2 SLC12A2 CD9
AOAH TSPYL2 LY6D PPIEL MINDY1 KPTN DNMT3B TRAPPC13 LNPEP ZFP30 TESC OLR1 QTRT2 TSEN2 PIR LINS1 ERMAP ZC2HC1A ALG12 KCTD15 CCL2 MOCOS SIRT6 TAB1 METTL16
SPATA2L KCNA3 IL2 RHOBTB2 ZNF862 PKD2L2 WRAP73 AP3M2 B4GALT2 ABCC6 ARHGAP12 COQ3 ZNF345 ARFGAP1 MBNL3 KRT20 PBOV1 BTF3P11 SLC16A6 ECM1 LOC100287590 AEN PDE12 CD38 GPR18
WDR19 GNG11 DNAL4 KLHL28 ANKRD13C-DT TRMU TMEM209 PIP CROT H2AC8 CDKL3 H2AC14 SERPINB8 JMJD4 APBB1IP ADGB GTF2I HCAR3 PJA1 RRP9 LGR4 MBL1P CHM
